Gene set: CPC006 SW620 6H-minoxidil-10.0
Species: Homo sapiens
Database: Enrichr library LINCS L1000 Chem Pert
Set type: genes differentially expressed after treatment with a drug or compound
Resource: https://clue.io/

Up-regulated or higher (37):
CCND3, TIMELESS, LMF2, LSR, COG7, CASP2, PIN1, CACNA1D, STX1A, PTPRC, CTAG2, AAMDC, UBOX5, BHMT2, ATP6V1A, TICAM1, PLEKHH3, EPB41L1, YWHAQ, CD8B, CISD1, USP7, APOA1, CD207, HTR2C,
ZWINT, BBOX1, ZDHHC6, WWC2, BCLAF1, CIB2, COQ8A, PTPRF, HTR3A, CIRBP, CXCR3, MRPS16

Down-regulated or lower (61):
AKIRIN2-AS1 RNF34 BBS7 AKR1A1 ERG BIRC3 KLK3 KAZN ARMC9 EDAR SGCB NPRL3 CDK16 CACYBP IL17RC GZMK ARHGAP19 GRN DHX38 CD81 LDB3 COQ4 MARS1 CEP43 CEP85
PHAF1 CCDC40 HLA-DRA MAP7D1 IFT81 GNRHR COL6A2 KDR LGI1 PPP1R15A ZDHHC11 AZI2 TM2D3 LMO4 BCAR3 HCG4B ASMTL HRH3 DRD1 COX7C ACO2 FEZ2 CPA2 ARHGAP35 RBPJ
HNRNPH2 CCKBR ZNF821 FBXO9 GAPDH AAGAB ABCC8 OGDH UTP25 KRT8P12 INVS
